LJP009 A375 24H-mitoxantrone-10
Homo sapiens, Enrichr library LINCS L1000 Chem Pert

Set type: genes differentially expressed after treatment with a drug or compound
Resource: https://clue.io/

Up-regulated or higher (77):
ACKR3 ADGRF5 AMOTL2 AQP1 C2CD2L C4BPA CA12 CASP2 CAV2 CCN1 CDKN1C CES1 COL2A1 DACH1 DLX2 DMTF1 DNPH1 DST EDN1 EFEMP1 EIF5A EPHB2 ETS1 FOSB G0S2
GPA33 GSTP1 HLA-DQA1 HLA-DQB1 HNRNPL IFT57 IGFBP2 KCNJ2 KLF4 LEF1 LRRC15 MAGI2 MAP4K4 MAPKAPK3 MT1F MYB NDUFAF3 NELL2 ODZ3 OPHN1 PAK1 PCK1 PF4 PRKAR2B PSENEN
PTGS1 RASGRP1 RELB RETREG1 RPS5 SERPINA1 SERPINA6 SERPINE2 SET SOD1 SORD SOX4 STC1 STC2 STIMATE SULF1 TBC1D9 TCF4 TMEM176B TMSB15A TOMM34 TPM1 TSPAN1 TSPAN7 UCHL1
WNT5A YWHAE

Down-regulated or lower (93):
GABRP, TFAP2B, RASSF2, SLC16A3, S100A7, LAPTM4B, HSPA1A, YTHDF1, PROM1, CCNF, CD58, PCNA, KRT7, ELAVL1, SFRP1, RGS1, CST7, SAP18, FOXJ3, DUSP4, PYGB, ETV5, TCN1, FASTKD5, PLIN2,
LGALS3BP, PRNP, PHLDA1, SORL1, SLC2A3, C2CD5, SPINK1, KRT8, CAMK2N1, PCSK1N, GRAMD4, IDH3B, SAMSN1, CCNA2, CTSH, CSNK2A1, ZMYM2, NIBAN1, MITF, DUSP6, INAVA, SLC5A3, TGFBR2, SPRY2, FOXO1,
HPGD, SOX9, FABP7, MAFF, TLR4, VGLL4, RAB20, KRT23, IER3, SMPDL3A, LGALS1, SEMA4C, TXNIP, CALML5, CYTIP, ZDHHC7, PRPF4, HOXB2, AMIGO2, ZNF512B, ATMIN, FCGBP, LYPLA1, DDIT4, TM4SF1,
TRIM2, PIK3CD, POLR1D, DNAJB1, HSPA8, PACSIN3, KRT18, SLC38A2, GEM, HOXA5, TOB1, CD44, TMX4, SPRY1, CEP57, ZFAND5, PDE4D, NEDD9
